Arbutin_SW 900
Homo sapiens, Harmonizome dataset Tahoe Therapeutics Tahoe 100M Perturbation Atlas

Arbutin perturbation in SW 900 cell line (Tahoe Therapeutics)

Set type: drug perturbation
Association: gene-drug perturbation associations by differential expression of gene following drug perturbation
Measurement: gene expression by RNA-seq

Increased expression (100):
- MYH9 (myosin heavy chain 9)
- HSP90B1 (heat shock protein 90 beta family member 1)
- CANX (calnexin)
- VEGFA (vascular endothelial growth factor A)
- FLNA (filamin A)
- SPTBN1 (spectrin beta, non-erythrocytic 1)
- HNRNPA2B1 (heterogeneous nuclear ribonucleoprotein A2/B1)
- APLP2 (amyloid beta precursor like protein 2)
- CENPF (centromere protein F)
- RPL3 (ribosomal protein L3)
- GLUL (glutamate-ammonia ligase)
- MKI67 (marker of proliferation Ki-67)
- SFTPA2 (surfactant protein A2)
- ASPH (aspartate beta-hydroxylase)
- SMAD3 (SMAD family member 3)
- RPL13A (ribosomal protein L13a)
- APP (amyloid beta precursor protein)
- FN1 (fibronectin 1)
- SMOX (spermine oxidase)
- LDHA (lactate dehydrogenase A)
- HDGF (heparin binding growth factor)
- HNRNPA1 (heterogeneous nuclear ribonucleoprotein A1)
- SRRM2 (serine/arginine repetitive matrix 2)
- PELO (pelota mRNA surveillance and ribosome rescue factor)
- SUPT5H (SPT5 homolog, DSIF elongation factor subunit)
- EEF2 (eukaryotic translation elongation factor 2)
- HNRNPU (heterogeneous nuclear ribonucleoprotein U)
- MCL1 (MCL1 apoptosis regulator, BCL2 family member)
- HMGA2 (high mobility group AT-hook 2)
- SHB (SH2 domain containing adaptor protein B)
- NPM1 (nucleophosmin 1)
- HSP90AB1 (heat shock protein 90 alpha family class B member 1)
- ERRFI1 (ERBB receptor feedback inhibitor 1)
- CALR (calreticulin)
- HMGB3 (high mobility group box 3)
- MTR (5-methyltetrahydrofolate-homocysteine methyltransferase)
- NDRG1 (N-myc downstream regulated 1)
- SLC5A3 (solute carrier family 5 member 3)
- PLEC (plectin)
- PRELID2 (PRELI domain containing 2)
- HNRNPH1 (heterogeneous nuclear ribonucleoprotein H1)
- SLC6A6 (solute carrier family 6 member 6)
- EIF3A (eukaryotic translation initiation factor 3 subunit A)
- LIMCH1 (LIM and calponin homology domains 1)
- HDLBP (high density lipoprotein binding protein)
- HSPA8 (heat shock protein family A (Hsp70) member 8)
- MACF1 (microtubule actin crosslinking factor 1)
- NUMA1 (nuclear mitotic apparatus protein 1)
- KCNMA1 (potassium calcium-activated channel subfamily M alpha 1)
- STC2 (stanniocalcin 2)
- DCBLD2 (discoidin, CUB and LCCL domain containing 2)
- QSOX1 (quiescin sulfhydryl oxidase 1)
- CEP250 (centrosomal protein 250)
- AHNAK2 (AHNAK nucleoprotein 2)
- MAP4K4 (mitogen-activated protein kinase kinase kinase kinase 4)
- ACTN1 (actinin alpha 1)
- FAM20C (FAM20C golgi associated secretory pathway kinase)
- ADAR (adenosine deaminase RNA specific)
- LOXL2 (lysyl oxidase like 2)
- AKAP12 (A-kinase anchoring protein 12)
- AHNAK (AHNAK nucleoprotein)
- TRIO (trio Rho guanine nucleotide exchange factor)
- TMSB4X (thymosin beta 4 X-linked)
- HIPK2 (homeodomain interacting protein kinase 2)
- RPL18A (ribosomal protein L18a)
- PLIN2 (perilipin 2)
- DYNC1H1 (dynein cytoplasmic 1 heavy chain 1)
- TBC1D8 (TBC1 domain family member 8)
- MAPKAPK2 (MAPK activated protein kinase 2)
- OGA (O-GlcNAcase)
- TNFAIP2 (TNF alpha induced protein 2)
- GOLPH3 (golgi phosphoprotein 3)
- ACIN1 (apoptotic chromatin condensation inducer 1)
- GRB10 (growth factor receptor bound protein 10)
- SEC23A (SEC23 homolog A, COPII component)
- DHRS3 (dehydrogenase/reductase 3)
- TSPYL2 (TSPY like 2)
- TPM3 (tropomyosin 3)
- GNAS (GNAS complex locus)
- HNRNPUL1 (heterogeneous nuclear ribonucleoprotein U like 1)
- POLR2A (RNA polymerase II subunit A)
- CNOT6 (CCR4-NOT transcription complex subunit 6)
- PPP1R15A (protein phosphatase 1 regulatory subunit 15A)
- TOP1 (DNA topoisomerase I)
- RPL11 (ribosomal protein L11)
- COPA (coat protein complex I subunit alpha)
- GLIS3 (GLIS family zinc finger 3)
- NCOR2 (nuclear receptor corepressor 2)
- TNS3 (tensin 3)
- DDX41 (DEAD-box helicase 41)
- SEC24C (SEC24 homolog C, COPII component)
- PRKCSH (PRKCSH beta subunit of glucosidase II)
- PHLDA1 (pleckstrin homology like domain family A member 1)
- ARHGAP35 (Rho GTPase activating protein 35)
- HNRNPA3 (heterogeneous nuclear ribonucleoprotein A3)
- DOCK5 (dedicator of cytokinesis 5)
- TBC1D22A (TBC1 domain family member 22A)
- NPTN (neuroplastin)
- RPH3AL (rabphilin 3A like (without C2 domains))
- ST3GAL1 (ST3 beta-galactoside alpha-2,3-sialyltransferase 1)

Decreased expression (100):
- GAPDH (glyceraldehyde-3-phosphate dehydrogenase)
- CYP1B1 (cytochrome P450 family 1 subfamily B member 1)
- PTGS2 (prostaglandin-endoperoxide synthase 2)
- HSPA5 (heat shock protein family A (Hsp70) member 5)
- ZC3HAV1 (zinc finger CCCH-type containing, antiviral 1)
- IER3 (immediate early response 3)
- RPS24 (ribosomal protein S24)
- MBNL1 (muscleblind like splicing regulator 1)
- EREG (epiregulin)
- MT2A (metallothionein 2A)
- HMGA1 (high mobility group AT-hook 1)
- SEC31A (SEC31 homolog A, COPII component)
- RPS25 (ribosomal protein S25)
- MKLN1 (muskelin 1)
- UBE2K (ubiquitin conjugating enzyme E2 K)
- AP3B1 (adaptor related protein complex 3 subunit beta 1)
- ASH1L (ASH1 like histone lysine methyltransferase)
- ZFP36L1 (ZFP36 like 1 zinc finger CCCH-type)
- FTL (ferritin light chain)
- SYT1 (synaptotagmin 1)
- NR3C1 (nuclear receptor subfamily 3 group C member 1)
- ATP2B1 (ATPase plasma membrane Ca2+ transporting 1)
- VMP1 (vacuole membrane protein 1)
- CNOT2 (CCR4-NOT transcription complex subunit 2)
- VIM (vimentin)
- RPS16 (ribosomal protein S16)
- NUCKS1 (nuclear casein kinase and cyclin dependent kinase substrate 1)
- NRG1 (neuregulin 1)
- TPT1 (tumor protein, translationally-controlled 1)
- TMEM156 (transmembrane protein 156)
- RTN4 (reticulon 4)
- GPBP1 (GC-rich promoter binding protein 1)
- ARL6IP1 (ARL6 interacting reticulophagy regulator 1)
- WASF2 (WASP family member 2)
- KMT2E (lysine methyltransferase 2E (inactive))
- IL6ST (interleukin 6 cytokine family signal transducer)
- TRAM1 (translocation associated membrane protein 1)
- ETNK1 (ethanolamine kinase 1)
- RPS23 (ribosomal protein S23)
- PPP1R15B (protein phosphatase 1 regulatory subunit 15B)
- KCNQ5 (potassium voltage-gated channel subfamily Q member 5)
- GPHN (gephyrin)
- RYBP (RING1 and YY1 binding protein)
- RPLP0 (ribosomal protein lateral stalk subunit P0)
- NOP58 (NOP58 ribonucleoprotein)
- RAB1A (RAB1A, member RAS oncogene family)
- PSMD14 (proteasome 26S subunit, non-ATPase 14)
- KMT2C (lysine methyltransferase 2C)
- RHEB (Ras homolog, mTORC1 binding)
- EGR1 (early growth response 1)
- RPL35A (ribosomal protein L35a)
- FRMD5 (FERM domain containing 5)
- DLG1 (discs large MAGUK scaffold protein 1)
- ETV1 (ETS variant transcription factor 1)
- RAP1B (RAP1B, member of RAS oncogene family)
- MTDH (metadherin)
- MBD5 (methyl-CpG binding domain protein 5)
- KLHL5 (kelch like family member 5)
- IDS (iduronate 2-sulfatase)
- S100A10 (S100 calcium binding protein A10)
- SLC25A36 (solute carrier family 25 member 36)
- WAC (WW domain containing adaptor with coiled-coil)
- ASTN2 (astrotactin 2)
- VDAC1 (voltage dependent anion channel 1)
- PIM3 (Pim-3 proto-oncogene, serine/threonine kinase)
- UBAP1 (ubiquitin associated protein 1)
- RPS6 (ribosomal protein S6)
- FAF1 (Fas associated factor 1)
- MAP4K3 (mitogen-activated protein kinase kinase kinase kinase 3)
- CD55 (CD55 molecule (Cromer blood group))
- EPS8 (EGFR pathway substrate 8, signaling adaptor)
- CHCHD2 (coiled-coil-helix-coiled-coil-helix domain containing 2)
- RPS29 (ribosomal protein S29)
- UBE2D3 (ubiquitin conjugating enzyme E2 D3)
- MAP4K5 (mitogen-activated protein kinase kinase kinase kinase 5)
- USP15 (ubiquitin specific peptidase 15)
- MAP1LC3B (microtubule associated protein 1 light chain 3 beta)
- MAP3K2 (mitogen-activated protein kinase kinase kinase 2)
- NFE2L2 (NFE2 like bZIP transcription factor 2)
- RPL31 (ribosomal protein L31)
- LOC102724023 (glutamine amidotransferase class 1 domain containing 3B)
- RLF (RLF zinc finger)
- ZSWIM6 (zinc finger SWIM-type containing 6)
- CDK12 (cyclin dependent kinase 12)
- ATP13A3 (ATPase 13A3)
- CDK17 (cyclin dependent kinase 17)
- NTN4 (netrin 4)
- JMJD1C (jumonji domain containing 1C)
- REL (REL proto-oncogene, NF-kB subunit)
- CCT4 (chaperonin containing TCP1 subunit 4)
- HILPDA (hypoxia inducible lipid droplet associated)
- NFKBIA (NFKB inhibitor alpha)
- UBE2R2 (ubiquitin conjugating enzyme E2 R2)
- LOX (lysyl oxidase)
- BHLHE40 (basic helix-loop-helix family member e40)
- RAB10 (RAB10, member RAS oncogene family)
- COG5 (component of oligomeric golgi complex 5)
- DENND4C (DENN domain containing 4C)
- TFPI2 (tissue factor pathway inhibitor 2)
- PDXDC1 (pyridoxal dependent decarboxylase domain containing 1)
